Gene set: CPC014 HA1E 6H-s1003-10.0
Species: Homo sapiens
Database: Enrichr library LINCS L1000 Chem Pert
Set type: genes differentially expressed after treatment with a drug or compound
Resource: https://clue.io/

Up-regulated or higher (126):
ABI2, ACO2, ACSL5, ACVR1B, AGER, AHCYL2, AKR1C1, ALPK1, AOX1, APBA3, APMAP, ARFRP1, ATOSB, ATP2B1, ATXN10, AZGP1, BAZ2A, BCKDHB, BCL6, BEX4, BTBD3, C11orf58, C11orf71, C2orf68, C2orf72,
CACNB2, CACTIN, CALHM2, CASKIN2, CCDC81, CCNC, CCND3, CDC14B, CELP, CHML, CIRBP, CLCN4, CLIC1, CMTM6, CNNM3, CNOT1, CXCL2, DCAF11, DCPH1, DDX27, DIPK2B, DNAH6, DTNA, DYNC1LI2, EFR3B,
EMCN, ENPP1, EPB41L1, ERAL1, ERG28, ETF1, FASTKD1, FBXL12, FERMT2, FOXN1, FRMPD1, FTSJ1, GAPDH, GATD3, GM2A, GNA15, GOLGA1, GORASP2, GTF2E2, GYG2, HAVCR1, HEATR1, HEXB, HLA-DRA, HUNK,
IFT20, IFT27, IFT81, INF2, ITCH, ITGA2B, ITGA5, ITGA6, ITGB4, KARS1, KCND2, KCNMA1, KLHL26, LHCGR, LILRA6, MAP2K7, MIS18A, MOG, MRM2, NPEPL1, NR4A3, NRG1, NRXN2, NUP42, OLFM1,
P2RY13, PATZ1, PCM1, PNLIPRP2, PODNL1, PRKCI, PTN, REEP4, RETREG2, RHOV, RTN3, SATB1, SIRT3, SPAG7, SYNRG, TAF4, TAPBPL, TBC1D1, TGFB1, TMEM230, TMEM97, TRAM2, WASHC3, ZC3H7B, ZNF329,
ZNF821

Down-regulated or lower (80):
GTF2I, DARS1, RBM12B, ITGB3BP, IGHM, GDI2, FOXG1, ADAM23, GADD45A, PGRMC1, DICER1, GET1, TRAK2, ETAA1, MYO15B, SDHB, LHX1, OSGIN1, GNAL, CEACAM5, AKR1C1, BMP7, BABAM2, KHSRP, JADE2,
ATP2B2, ACOX3, BAX, AQP1, NR1I2, EDDM3A, BAHD1, FFAR2, DYNC2LI1, PCM1, CD28, LYRM1, ESYT1, PHKG2, AGXT, SGCB, CHIC2, EGFR, CYP4A11, CEP164, CCDC40, CA2, CORO1A, GOSR2, BLK,
DDX23, EIF5B, DNAH9, EDNRB, GAD1, PPP1R17, HDC, DOK4, CASP3, CHD4, EHD2, ZNF586, SH3BP5, CEP83, INPP1, PPARG, CYP4B1, JMJD6, GPATCH1, VAPB, EIF5, DMAC2L, HSD17B11, CLEC16A, NENF,
HINT1, TOP2A, ADSL, GNAT1, BLMH
